Organism: Homo sapiens
Source: Enrichr library MCF7 Perturbations from GEO
Set type: genes differentially expressed in MCF7 cells after a perturbation
Resource: http://www.ncbi.nlm.nih.gov/geo/

Up-regulated or higher (311):
COXFA4L3, ANKRD30A, ZNF674-AS1, CCR3, HGC6.3, PSTPIP2, AREG, CD8A, LOC100506553, LINC00955, B3GALNT1, MS4A5, TNFRSF21, PLPP4, OR6W1P, PDCD4-AS1, FABP5, EPHA5-AS1, SMO, VANGL1, CYP4F30P, CTSG, TSPYL6, LOC101929464, FLJ16124,
CCNG1, TSLIG3A, UMODL1-AS1, SLC2A10, SSTR5, SLC7A7, LOC100506748, LINC00544, PLAC9, FN3K, DKFZP667F0711, ABLIM1, CYP2W1, SPRR1B, LOC644613, KLK6, LMNB1, LOC100510557, SERHL, LOC439938, DMRTC1B, CFHR1, ABCA12, ARHGEF6, KHDC1L,
EMB, ZNF268, BOLA3, KRT76, PEG3-AS1, LOC100129175, CRISPLD1, GNPNAT1, LOC100507110, BRINP3-DT, TMEM154, SLC38A5, REG3G, CHRM2, TSPOAP1, LBX2-AS1, LOC100288675, TRIM41, BEGAIN, SLPI, CGREF1, ATOSB, ZNF649, LOC100507391, ARL17B,
TRIM16, POLR1A, CCDC107, COLEC11, BMP10, TMEM87B, PROP1, PAFAH2, GEMIN5, SCARNA15, XAB2, MAT2A, CDPF1, RAP2B, LMNB2, EGR3, ZNF137P, EVA1C, LOC100509764, DQX1, DLEU2, LOC100505562, ADAMTS16, LGALS7B, FAM3D,
RIN1, SLC16A4, OIT3, LMAN1L, SHMT2, LOC100506882, MIR9-2HG, FLRT1, PKDREJ, CACNA2D2, CAPN8, SERPINA3, LOC388942, ZNF695, LAMP5, LOC102606465, RPS24, ARL15, OR8D1, FOXF2, ARPIN, LINC00052, ZBTB14, XK, ZCCHC2,
ZNF683, SLC7A11, ASNS, PRKAG3, GJB3, HOXC4, LOC101928043, SPATC1, COPZ2, RUSF1, TRIM17, IL20, LINC00574, PVRIG, LOC100129089, LOC374890, LOC340178, GPT2, POLQ, LOC100505811, SGCE, SNPH, PRICKLE2-AS3, SAXO1, TTTY14,
LOC100287411, APELA, SLC16A14, BCO2, PLAT, SELENON, PUS1, SPON2, RCOR2, RCN1, PSPH, C4orf36, ABCG2, TRIM22, LOC100507425, LOXL1-AS1, MTHFD2, MATN3, CHST8, NPIPB15, PCDHGA4, ULBP1, LOC100132939, LINC00641, LINC00466,
VMP1, CCDC68, ASS1, MGC15885, IQCH-AS1, LINC00293, DDIT4, LOC100507307, UCN, CCNT2-AS1, ZNF879, EVPL, SLC16A6, TRANK1, ITGB6, RHBDL1, HACD1, HBBP1, SPRY3, TCIM, SSU72L3, DSCR8, PHGDH, FBLN5, LOC100507028,
SLC22A9, KRT6A, CYS1, CDX2, LINC01551, TIMP4, CAPN2, SPTA1, ITIH1, TRMT10A, GPR87, IGFBP3, ZMAT4, RAB38, FLJ44896, SCT, LOC101927769, LINC00327, C1orf87, FSIP1, WIPI1, ACTBP9, ITGA3, PCK2, GARS1,
PLEKHG7, LDHC, SSX5, S100P, MATCAP1, TAAR8, EYA2, TTTY15, CCDC185, DKFZP564C152, LAMC1, PGM1, C2CD4C, SCN1B, ERLN, KCNG4, ZMAT1, GASK1A, ELOVL7, LOC103344931, IGHV4-59, TMEM40, STRADB, LOC100130938, MMP10,
LINC00525, RRAGA, ZNF562, NCKAP5, LOC100133130, YARS1, KANSL1, C17orf67, LOC400748, HEPACAM2, SSUH2, LOC286071, GUCY1B2, ESAM, PAIP2B, ERRFI1, LOC284513, FRMPD2B, TMCO1, SND1-IT1, RNF149, CCDC78, TMEM267, RAVER1, LOC285768,
IGLC1, RAD21-AS1, RTL5, CEP72, CRKL, MDK, NKAIN3, IGSF1, GALNT7, S100A14, FGF6, CBS, HTRA1, GPC2, LOC101928940, LIF, PSAT1, STAR, CCL24, C7, NUP43, SECTM1, CYP1B1, ZBTB46-AS1, CHAC1,
RRP7BP, TACR3, KRT81, THG1L, ZNF543, MARS1, IQCC, HAAO, LOC147004, RTN4R, STC2

Down-regulated or lower (289):
ACTRT3, AEBP1, AGPAT2, AGR3, AMBN, AMPD1, ANKRA2, ANKRD60, ARL14EP, ASPDH, ATP6V0A4, ATP6V1C1, BAX, BLNK, BPIFA2, BPIFB2, BRAF, BTN3A2, BTNL8, C10orf143, C19orf73, C1orf105, C8G, CBLN3, CCDC146,
CCDC172, CCDC7, CFAP44, CHAF1B, CHIC2, CHRNG, CHST12, CIMAP3, CLDN17, CLDND2, CLUL1, CMPK2, CORO2A, CORO7, CPAMD8, CREBRF, CSTA, CYP51A1, DDX19B, DDX43, DEFB103B, DENND6A, DNAAF4, DPY19L1P1, DRD4,
DTX3L, ELAPOR2, ELF3, EPN2, FAM169BP, FAM174A, FAM78A, FAM93B, FAM95A, FBXL19, FBXL9P, FHIT, FLJ36848, FLJ90680, FRAT1, FSCN2, FUOM, FZD8, GALR2, GARIN1A, GAST, GCNA, GCSAM, GHR, GNE,
GPNMB, GPR143, GRAMD1C, GRWD1, H2BC21, H2BC8, H4C5, HAVCR1P1, HCAR1, HCAR3, HCCAT5, HCP5, HDAC2, HINT3, HLA-DPB1, HOMEZ, HOXC13, HOXC5, HOXC6, HSD11B2, HSD17B11, HSPB8, HTR1E, IFI6, IFIT1,
IL40, ISLR2, IZUMO1, KBTBD8, KIF7, KLHL2, KRT15, KRT33A, KRTAP5-2, LHX2, LIMA1, LINC00208, LINC00339, LINC00556, LINC00607, LINC00879, LINC00929, LINC00939, LINC00958, LINC01186, LINC01193, LINC01305, LITATS1, LNCAROD, LNPK,
LOC100128361, LOC100129361, LOC100130232, LOC100134937, LOC100287572, LOC100287813, LOC100288092, LOC100288617, LOC100499194, LOC100505729, LOC100506100, LOC100506231, LOC100506497, LOC100506661, LOC100506935, LOC100507239, LOC100507273, LOC100507315, LOC100510485, LOC101927274, LOC101927901, LOC101928708, LOC101928837, LOC101928894, LOC153811,
LOC283278, LOC283435, LOC283922, LOC285819, LOC728903, LRIG3, LRRC10B, LRRC71, LXN, MAFK, MAMSTR, MARK2, MBOAT1, MEIG1, MEX3B, MFSD11, MIGA1, MIR186, MMP23B, MMP7, MOSMO, MRPS12, MT-ND6, MT2A, MYH10,
MYL2, NAT1, NBEA, NCEH1, NEBL, NECAB1, NELL2, NEURL2, NFKB1, NFKBIE, NMI, NPY5R, NR1H3, NRCAM, NSAP11, OLFML2A, OR51I2, OR5V1, OR7E14P, OSCP1, P2RY11, PAQR7, PARD6B, PAXIP1-AS2, PCAT7,
PCDHGA6, PDIK1L, PEX11A, PFKM, PGBD5, PGM2L1, PGM5, PHEX-AS1, PIPOX, PKIG, PLAAT4, PLEC, PLEKHO1, PNPLA8, PP14571, PPP5D1P, PRAMEF10, PRDM12, PRELID2, PWAR5, QRFPR, R3HDM2, RAB11FIP1, RAB23, RAB31,
RAI2, RASSF2, RB1CC1, RBM18, RELL1, RETREG1, RHPN2, RND2, RNF150, RNF41, RPA4, RPPH1, RPTOR, RRAGB, RTL9, RXRG, S100A1, SCIN, SCNN1B, SELENOM, SEPTIN4, SH2D5, SHANK2-AS2, SLC25A33, SLC44A3-AS1,
SLC45A1, SLFN11, SNX16, SPINK5, ST8SIA5, SYCE2, SYPL2, SYT1, TARP, TDRD1, TERF2IP, TEX44, TGIF2, THBS4, TIPARP-AS1, TMC1, TMEM108-AS1, TMEM117, TOLLIP-DT, TRIM78P, TSHB, TSPYL4, TVP23B, UBE2D1, UBE2QL1,
UBE2S, UNKL, UTP18, WDSUB1, XKRY, ZBTB41, ZBTB6, ZFYVE1, ZNF165, ZNF749, ZNF780A, ZNF8, ZP2, ZP4

Gene set: NFKB1 siRNA GSE31912 mcf7:133
Study: GSE31912
